Organism: Homo sapiens
Source: Enrichr library L1000 Kinase and GPCR Perturbations
Set type: genes differentially expressed after knockdown, knockout, mutation or overexpression of the named gene
Resource: https://clue.io/

Up-regulated or higher (300):
ADAMTS7, ADCY10, ADCY9, AFF2, AGR2, AHCTF1, AHCYL2, AKAP6, ALLC, ALOX12P2, ANKS1B, APP, APPBP2, ARL4D, ARNT, ART1, ASMTL-AS1, ATG13, ATP2B3, ATRX, BCORL1, BICDL1, BLK, BTG4, BTN2A3P,
BTNL3, CADPS, CAPN10, CARD14, CASP9, CCDC30, CD22, CDH20, CDK16, CDK5R2, CDKN2B, CEND1, CEP192, CERNA1, CFAP44, CHRNA6, CIZ1, CLTCL1, CNR2, CNTN2, CNTN5, COBLL1, COX10, CPEB3, CRYBB2P1,
CRYBG2, CT55, CTAGE1, CYLC1, CYP19A1, CYP2C19, DCTN1, DDA1, DDX3X, DENND2D, DGCR8, DHX34, DKFZP547G183, DMRT1, DNAJC11, DUSP21, EDA, EDN2, EFR3B, EGFR, ESRRA, EZH1, F2RL2, FAM149B1, FETUB,
FGF22, FLJ42627, FOXD2, FSTL4, GEMIN8, GNAO1, GPER1, GPR153, GPR27, GPR85, GRIK4, GTPBP10, GUCY1A2, HCG4B, HDAC5, HES1, HES2, HEXA-AS1, HHLA1, HIC2, HKDC1, HMGXB3, HNF4A, HTR6, HYDIN,
IFNA21, IGSF9B, IL19, ING4, INHA, IRGQ, ITFG2, KCNC4, KIR2DS3, KIR3DL1, KIR3DL3, KLHL25, KNL1, KRT19P2, KXD1, L3MBTL1, LAD1, LARGE1, LCT, LINC00115, LINC01587, LINC03124, LOC100130354, LOC100130741, LOC100507619,
LOC157562, LPA, LRRC1, LTN1, LZTR1, MAFK, MAG, MAGEB3, MAGEB4, MAGI1, MAP1A, MAPK1, MAPK11, MAPRE2, MAST2, MAU2, MBL1P, MC2R, MED12, MED14, MED25, METTL25B, MEX3D, MFAP3L, MINDY2,
MIR600HG, MOGAT2, MST1L, MSTN, MTNAP1, MUL1, MYO9B, MZF1, NAA40, NADK, NALF2, NCDN, NCR1, NECTIN1, NEURL1, NF1, NFIL3, NFKBIL1, NFX1, NMT1, NOS1AP, NR2F6, NR3C1, NTSR2, NUDT9,
OCRL, OR10J1, OR1F1, OR2H2, OR5I1, OR6A2, OSBPL7, P2RX2, PACC1, PAPOLB, PARP3, PCSK6, PCYT1B, PDCD6, PDE11A, PEF1, PFKFB2, PIWIL1, PIWIL2, PKDREJ, PLEKHA6, PNLIPRP1, PNLIPRP2, POFUT2, PPIL2,
PPME1, PRDM2, PRSS53, PRUNE1, PSG1, PSG9, PTPN18, PTPRS, RAB3A, RAD54L2, RAPGEF4, RAVER2, RBM19, RECQL5, RIOK3, RLBP1, RNF123, RNF32, RPL10, RPL32, RPL37, RPL7A, RPLP1, RPS15, RPS18,
RPS19, RPS27, RPS28, RRH, RXRG, S100G, SCAI, SCAND2P, SCIN, SCN10A, SCN11A, SDHB, SEC24D, SEMA4G, SEMA6B, SGCD, SH3TC2, SHANK2, SHPK, SIN3B, SLC12A4, SLC15A1, SLC2A11, SLC6A16, SMG6,
SMIM7, SNX13, SOX30, SRC, SREBF2, SRGAP3, SYT5, SZRD1, SZT2, TAB1, TBC1D22B, TBC1D29P, TBC1D2B, TBXA2R, TCL6, TCTA, THRB, THTPA, TIGD6, TLL2, TMEM144, TMEM212, TMPRSS5, TRIM33, TSC22D3,
TSGA10, TTLL3, TUBG2, UNC93A, USP2, VAMP4, VAV2, WARS2, WDR45, WDR55, WDR83OS, WHRN, WIF1, WSCD2, YWHAH-AS1, ZBTB7A, ZBTB7C, ZFHX2, ZFPL1, ZNF224, ZNF692, ZPR1P1, ZSWIM8, ZXDB, ZZEF1

Down-regulated or lower (300):
TRPM8, SLC25A30, TOR3A, FLJ22184, TUBA8, COL19A1, FNDC8, ANAPC1, FAM76A, FCGR1A, IKZF3, MTMR10, SLC22A6, LINC01558, ULBP1, IFNA6, OR2J2, SMIM2, SLC6A5, CRYGA, ANP32CP, H2AC4, IL21, HNRNPD, GEMIN6,
TCF20, ZNF442, TPI1, BRD7, LOC100506571, ENOPH1, TBX1, HMG20B, PPP1R3A, RIOK2, ULK2, POU2F2, RIF1, ZBP1, DCAF17, MED4, PCDHB17P, CNOT9, RHBDL1, ZNF460, ACHE, RAD51, MOB4, SLC8A1, IL17A,
HCRTR1, MAPK4, PRPF18, RARS2, FGF6, UTP18, OR2H1, HMGB1, SRPK2, GLI2, LHX1, OMP, NF2, ZNF484, SLC49A3, IFT56, SUV39H2, VAC14, RNF8, CRACDL, DTNA, DHX29, ZNF614, TBL1Y, GTSE1,
SBNO1, TNNI3K, MPIG6B, HS3ST3B1, CLDN11, MUC8, ZIC4, CDADC1, IFNA2, IRS4, SLC22A14, KIF2C, RRP8, ADRB1, TRPC2, ILKAP, POLR2L, SSB, MCMBP, PNPLA2, ZNF208, CASP2, H4C2, TRAF3, MIS18A,
ZNF287, WBP4, BOK, ANKRD2, DDX28, P2RY4, RBMY2FP, ATP6V0A2, ALKBH4, DRD3, FSTL1, RORB, ASMT, GPR32, SAFB, ZNF771, WDR76, IL23A, RBM48, CLOCK, KDM5A, LILRA5, TTK, STX17, BRCA2,
ODAD2, PSMD1, KCNJ14, IGHA1, CNGB1, LY6G6E, SUPT20H, DKC1, FLJ21369, HTR3B, CRYZL1, EMC1, MUSK, TNFSF11, NOL10, SLC19A4P, ADGRB1, TWF2, WNT8B, HNRNPUL2, BAG3, USP39, EIF5B, VENTXP1, CCDC134,
URB1, RND3, MGAT5, PTPRJ, DOK3, KIAA0509, CDK2, BLVRA, PHAF1, TLR6, ADARB2, CD28, HJURP, IL22, DLGAP2, SMAD5-AS1, RGS6, ANKRD40, DLK2, SENP5, TRADD, FAM204A, NUP54, DTNB, SLC66A3,
TNR, SOX14, NIPSNAP3B, HTR5A, CDKN2A-AS1, ZNF639, KCNJ9, SNTB2, ITGB1, SF3B1, LIMK1, DISC1, IDI2-AS1, BUB1, CRYBA1, GSC2, PRORP, GPATCH4, JAK3, LFNG, LILRA1, KCNJ12, CCT3, DAO, RPGRIP1L,
NOS1, CDC25C, NUP88, CENPF, NRAP, GPR25, RPS6, HTR1A, KLF12, TLR8, CCR6, NUFIP1, TSSK1B, RNF185, MTREX, SOX1, RPS3A, TGFBRAP1, MC3R, AP4E1, PCDHA2, PYGO1, KMT2D, RASAL2, TRPV5,
TUB, LCOR, MTA2, ZC3H15, CDKL5, TRPV4, NENF, ZFP30, KIAA0087, CHRNA4, ELAC2, LLPH, PLK4, NTN3, DOT1L, HFE, PPP4R2, GRM7, SCLY, ARHGAP11A, ZMPSTE24, ZNF132, SLC4A1AP, PADI4, TMOD2,
MCM10, RXFP3, RPLP2, KCNH1, ANP32E, TMA16, ZNF549, EIF3J, LMAN2L, N4BP2L2-IT2, NEU3, GIPR, CCN1, MTMR8, SPOUT1, COX6A2, OR7C1, SPATA1, JPH2, LPAR4, TRPC7, KCNJ4, LOC51145, HSP90AA1, AVP,
H3-4, TULP1, MCM6, CCL16, ZNF197, LOC220077, PSMD14, NUP98, NRG1, RPAIN, TRDMT1, SLC12A9, SNRPF, RPS4Y1, BMP8B, ZNF142, RBM34, PPP2R5E, CNTNAP3B, KRT84, TXNDC9, ZNF764, DNAJC28, C3orf36, ZNF174

Set: CHUK knockdown 96h HA1E
